Organism: Homo sapiens
Source: Harmonizome dataset CM4AI KOLF21J CRISPRi Gene Perturbation Atlas
Set type: gene perturbation
Association: gene-gene perturbation associations by differential expression of gene A following perturbation of gene B
Measurement: gene expression by RNA-seq

Increased expression (208):
SLFN12L, DLX3, PLAAT4, CLIP4, SEMG1, DNASE1L2, NANOS2, CLPSL1, S100G, TRAF3IP3, LRRN4CL, LTB, SLC39A4, PLCD4, CLEC19A, BHLHA15, FCER1G, SPDYE11, DLX4, LCN10, CXorf58, NTRK1, GPR146, SOX18, PLIN4,
UGT1A5, HMGCLL1, DUXB, MILR1, TMEM244, PRSS41, TXNDC8, CDH5, TNFRSF6B, ALOX15, OR10A6, GUCY2D, TRPV5, HTR3B, SLC9C2, SLC23A3, GPR26, NUGGC, TNFSF10, OPRL1, SLC30A4, ASB12, DMRTC1B, APOA2, SLC16A6,
UCP1, SKOR2, SLC25A45, NUDT18, TMPRSS11A, PLPP4, PCDHGA9, GPX5, VN1R1, RD3, FMO1, FMOD, MYEOV, SPATA46, MEIOSIN, SPEGNB, ANKRD42-DT, TMDD1, CIMAP1B, RHEX, PEAK3, CFAP276, CCDC197, GCSAM, GATA1,
MEOX1, PRB4, SLC35D3, ACOT1, CD300LG, TMEM229B, DDX43, P2RY6, CCDC92, TLR5, CSAG2, MS4A3, ASZ1, PXDC1, PMP22, CDKN2A, CFAP45, GZMM, SPMIP10, SLC13A2, KCNN4, HLA-DQA1, STMND1, ITGB7, SP100,
PAGE2B, TF, FITM1, FUT3, CHRM4, HHIPL2, AQP1, ANKRD55, SLC51B, STRC, MAPK11, PCDHGA3, AMIGO1, GRIN1, CPSF4L, SLC32A1, ADAM2, MBOAT4, ALAS2, PHOSPHO1, SULT2A1, SLC47A1, ESAM, DRD2, PRSS55,
ART1, ANKRD2, CLCNKA, ANKRD53, CYP4B1, DMRT1, CCDC87, TLDC2, SPACA5, HMX3, AIRE, DEFB135, CAPSL, MEPE, KRT77, SFTA2, RPL12, FOXJ1, OR5A1, PRSS22, FCAR, TEX35, MMP19, DNAH1, CLNK,
TMEM88, IL17B, OR14A2, OTUD6A, PRTN3, DCST2, HIGD2B, FXYD3, JOSD2, IGSF10, CRIP3, TP63, HTR2B, NIFK, PIM2, POP7, FIGN, DDX21, C3orf70, PTPN21, CTCF, ARHGEF6, PHKB, SLC35B2, ATP5ME,
PPP1R1C, FAM43B, PTGS1, TMEM82, ALX3, TDRD7, FLT3LG, CFAP74, MAP4K1, TMEM269, KLK5, FEZ1, FUOM, MS4A15, ECSIT, TAGLN2, RNF103, EVA1C, SPTBN2, DUSP19, RPL27A, TUBB6, RAB3IL1, RBM19, ZNF385D,
ADGRB2, VPS50, LRRC8C, TOB1, SYT6, TMEM245, MPND, MTPN

Decreased expression (116):
EBF4, PTAFR, TAF15, RPH3AL, MAN1A2, TSGA10IP, TSHR, ADAMTS7, SLC5A8, OSTN, FRAT1, PCDHB10, HTR3E, SLC22A16, CNGA4, VWC2L, RNASEL, AGBL1, FPR3, ARHGDIB, NUTM2G, ABCA13, HAL, ASIC4, RGS11,
SPDYE17, CATSPERZ, PLK5, IQCN, FCRLB, CISH, MYH7B, SAXO4, SLC25A34, MYCT1, SFXN3, PRODH, TTC16, TMPRSS3, CD19, CYP2A6, SERPINE3, HKDC1, IL11, CSTL1, ARRDC2, FLI1, SOWAHD, RORA, DKKL1,
TNFRSF11B, BTBD3, SERPINH1, C20orf96, SPRY1, C3orf18, GFER, LINGO2, MDGA2, POLD2, SSUH2, IL6ST-DT, TRMT1L, METTL25B, ITPRID1, SPINK2, CYP2C18, TBCD, DLGAP2, MAP3K3, SNRPB2, PAGR1, BMP2, GEMIN6, PCID2,
IRGQ, POLR2M, PTGR1, XYLT1, SUSD1, ABCA12, PTGR3, COL7A1, GLIS1, DNAI1, HMG20A, RIPPLY2, AK8, GTF3C3, MCM9, BORA, ZNF750, LAG3, CYP4Z1, NCAN, PPIA, PAX5, MANEA, GNAI3, IKZF4,
NTHL1, PLP2, NUDT8, RUBCN, TNFRSF12A, CYP51A1, ZNF341, C5orf34, SELENOO, LARGE1, WASHC5, RPS6KA1, CAMKMT, MZF1, ATAD3B, CHFR

Gene set: MYB
v-myb avian myeloblastosis viral oncogene homolog. This gene encodes a transcription factor that is a member of the MYB family of transcription factor genes. The protein contains three domains, an N-terminal DNA-binding domain, a central transcriptional activation domain and a C-terminal domain involved in transcriptional repression. This protein plays an essential role in the regulation of hematopoiesis and may play a role in tumorigenesis. Alternative splicing results in multiple transcript variants. [provided by RefSeq, Jun 2009] (NCBI Entrez Gene Database, 4602)
